# CRCGN016_MCF10A.WT.HP_24H:L10

Organism: Homo sapiens
Source: Harmonizome dataset Carcinogenome Chemical Perturbation Carcinogenicity Signatures
Set type: small molecule perturbation
Association: gene-small molecule perturbation associations by differential expression of gene following small molecule perturbation
Measurement: gene expression by L1000 assay

disulfiram 99.8 um perturbation at 24 h in MCF10A.WT.HP (Carcinogenome)

Increased expression (391):
GADD45B, KIT, CEMIP2, FOS, HSPA1A, DNAJB1, RGS2, ID2, CXCL2, TRIB1, HMOX1, DNAJB2, HSPA1B, PMAIP1, WIF1, PTGS2, NUP93, CADM1, MMP1, ALAS1, PPP1R15A, HERPUD1, NUCB2, IGFBP3, COMP,
HSPA6, SERPINE1, EGR1, BAG3, BAMBI, AGR2, IL1B, COL4A1, H2BC12, FHL2, ABHD4, SLC35B1, SQSTM1, IER5, ADRB2, MYL9, WFS1, GPER1, IFRD1, CHIC2, H2BC9, TBPL1, INPP4B, FOSB, IER2,
LIN37, ADRM1, H2BC4, ISG20, DRAP1, RMC1, ETS1, SART1, RELB, JMJD6, RHOB, PPY, RGS16, SNAP25, GADD45A, MSX2, ATF3, NFKBIB, LGMN, H2AC7, CXCL3, RND1, H2BC3, ATG101, GADD45G,
CCL3L3, JUN, H2AC19, SMIM40, CTSL, RALA, RNASE7, ADM, ACAA1, IRF7, H1-2, TIMM17B, STX5, CTNNBL1, EDN1, ZBED2, ILKAP, AEBP1, TUFT1, LOC128125814, CDKN2AIP, DUSP14, DYRK3, SERPINB7, MOK,
INHBA, DLX5, UGDH, HEY1, DKK4, PSMD2, RBM22, UFD1, SMIM29, MRPL18, TMEM40, TUBB6, HYOU1, CSRP2, ZRSR2, H2AC4, KRT8, HSPA5, DEPP1, ALDOC, P4HA2, DLX2, MACO1, BRMS1L, SLC4A1AP,
TNFRSF11A, TUBB2A, NUDC, RBM6, TGFB1I1, DLGAP4, EN2, HSPA2, PDPN, RTF2, NUAK1, MT1M, CYTH2, ADGRE5, REXO5, HDAC9, BACH2, PLIN2, TNIP1, ID3, TIMP2, BTG1, FRS2, TTLL7, TMBIM1,
STX4, ENTREP1, DDX19B, RNF25, STIP1, GBX2, SNAI1, ARHGEF2, NOSIP, DDX49, CSF2, ZFPM1, CAVIN3, GAD1, POLD4, NUPR1, TPM1, LAP3, MED17, VCPIP1, FGF3, VWF, HYI, CORO1A, SF3B4,
ELOVL1, SNCA, RAB30, MICB, PSEN2, PAF1, KRT34, MSMB, UBQLN2, PSPC1, AMIGO2, MMP11, AGER, BUD31, IRS1, FRMD4B, TSPAN13, RNF103, SMPD3, GATA2, RAMP2, MICAL2, TSPAN7, TMSB15B, SYNC,
ANGPT2, CD55, KANK3, PTPN1, MMP9, CDK11A, STK10, ERCC1, CCNE2, ERVMER34-1, APLNR, NANS, GDI1, ALOXE3, LOC102724023, HPGDS, H2BC21, MAFF, MICAL1, CLDN18, APLP1, CLTB, SERPINA3, SH2D2A, NT5E,
RAMP3, H4C15, HBEGF, RNFT1-DT, TPO, CXCR4, ARID5B, CWH43, MON1B, ZDHHC14, DNAJA1, FCGR1A, EN1, THSD1, FN1, ARG2, SCT, RIOK3, COL8A2, VSTM4, TFRC, CHAC1, TMEM204, SDC4, LRRC15,
FAM107A, SPHK1, ID1, FICD, CHST11, FUT1, AATF, SH3BP5, TBX3, PHLDA2, HSD17B6, KLF6, IL23A, CDC34, IGSF1, H1-4, OSR2, HPSE, PLEKHO1, YOD1, TRPV4, EHD1, GPKOW, NACAD, RAB3B,
JCAD, CITED2, TFF2, CAVIN1, CLIC3, ASCC2, DKK1, RASL11B, SLC16A2, THBS1, DENND2A, ELMO1, FGF20, PSMC4, MTSS1, HSPA8, KATNA1, TBCB, CCND3, CIRSR, COX7A1, LRP10, ANGPTL2, INSM1, PXDC1,
CCN2, ZNF586, NBAS, ZNF304, WIPI1, TPST2, ZNF34, DKK3, IBSP, TCP11L1, PFKFB3, ZC3H7A, DDA1, CSF3, SMCO4, ZBTB10, TUBA4B, PTK2B, IFI35, ERO1B, HSD17B2, ZNF821, ADORA2A, MARCO, GPX7,
KLF4, CD83, H2BC5, POLR3C, CEP131, SIRT7, NGB, EFNA1, PLA2G4C, TNFAIP3, MAP1LC3B, SPSB1, ZNF79, FBXL12, SEC14L1, COL4A2, PMP22, IL6, CCNL1, MYH9, GOLT1B, H3C7, ARC, KLF11, UBXN1,
CD2BP2, PLA2G15, COCH, EOGT, GLRX2, RGCC, ALKBH1, BMP4, GC, YEATS2, LGALS4, SLC38A12, LILRA3, P2RX4, LOC127933115, ZBTB17, CD38, HHEX, FOXF2, IER3, SLC26A1, PDCL3, CRISP3, PSMC3, DNAJB4,
CYB5R3, ISG15, NEDD9, IFI6, BCAT1, TCEAL2, MMP10, CLDN5, ZNF155, PTGDR2, CTSB, CSRNP2, CBLN1, KRT5, GABPB1, HTRA1

Decreased expression (505):
DDIT4, MSMO1, PCCB, B4GAT1, CPNE3, ADI1, IARS2, TIMM9, COG2, TOP2A, CRTAP, ADH5, PRCP, SREBF1, CD58, PGAM4, LDHD, TSPAN6, NISCH, SESN1, UQCR10, PLS1, EXTL2, RPA3, INSIG1,
PGM1, TRAP1, HOXA5, TSEN2, KHDC4, PCBD1, TMEM267, HADH, CISD1, SACM1L, GTPBP8, TARBP1, ZNF451, ATMIN, OXA1L, C1QBP, AP3M2, PHKB, PIP4K2B, GTF2A2, HEATR1, PPA2, SLC37A4, C2CD5, HMG20B,
PSME1, MYC, PDHB, POLR2M, DAG1, DENND2D, NHLRC2, SDHD, TP53, RHOT1, HMGCR, CCNB2, FBXO34, HMGCS1, DOCK1, ANGEL1, NIPSNAP1, LRBA, CRYZ, NUP133, SLC35F2, AP5M1, ABCB6, NIPSNAP2, CHL1,
PROS1, SHPK, DCK, CDC25B, ZNF248, SYNE2, ATP5PO, LBR, DNPH1, SEMA4D, ARHGAP19, NCAPD2, SPTSSA, OXCT1, CLPX, COASY, SLC29A2, CD320, TMEM187, SMARCD3, CTSG, TRIM66, DHRS11, STMN1, ASAH1,
CDK1, DLAT, MSL1, PEX19, FDFT1, TBC1D5, UQCRFS1, SYPL1, FCER2, GET1, KIF4A, APPL1, RLIG1, BBS10, ELOVL6, ATP5F1A, SUCLG2, SNUPN, OXR1, MRPL39, IFIT5, BMPR1A, KIF14, NNT, COQ2,
ANKRD17, GALNT11, FPGS, CASC3, TSC22D3, TSKU, SYNJ2BP, ACTR1B, USP19, SLC9A8, SKIC2, SREBF2, SRP9, PIGN, CUTC, ICE1, MDH1, TCERG1, POGK, PMS1, ASCC3, FLOT2, CCNG1, GOLPH3L, DEAF1,
AKAP7, PSRC1, POLE2, DNAAF2, ATP5MC1, WDR5B, AFG3L2, PIK3R2, ZNF83, SDHC, MTHFSD, SLCO4C1, TTC19, HACD3, MNAT1, JADE2, ORAI3, KAT2A, MBIP, PFAS, MAT2B, COX10, MRPS33, TXNRD3, ITGAE,
ZFC3H1, CIAPIN1, NEK9, PRR15L, BIRC5, PARP16, MOAP1, EAPP, ATF6, MRPS22, ASPA, NR2F6, AMT, METRN, SKAP2, HAT1, PSIP1, RAPGEFL1, FAM20B, ZXDC, SERF1A, PRKCD, INTS3, USP14, TASOR,
FASTKD1, PNISR, GGNBP2, SELENOF, TLK2, P4HTM, MSRB1, MIS18A, SH2B1, RIDA, TUFM, ANK3, CDK4, XPC, SUCLA2, ATP5MC3, SPAG7, UBE3C, NECAB3, TMX1, CLOCK, CUL5, RPL36, SDHB, TMEM168,
IMPACT, SLC30A9, FASN, RBL2, SLC35A1, NEMF, ATRIP, LARS1, PTPN13, SDR39U1, DCAF8, FGGY, ACACA, PDF, ATP5ME, FBXO9, THTPA, NLRP4, ACADM, PDSS2, ARL17B, UQCRH, METTL8, ZMYM3, COX16,
COX7B, BTBD1, OSBPL8, FKTN, MCM9, SCAP, SUV39H1, AGK, ARL6IP5, AGPAT3, ALOX15, RXRA, WDR41, TUBGCP4, TCTN1, USP1, MRS2, TCTN3, SHQ1, MEGF9, PIGK, TRIAP1, SEC23A, CCNA2, ZMYM1,
IGFBP2, CREG1, MPHOSPH9, RABL3, MPZL1, ZDHHC6, AGPAT1, SIRT3, TOMM6, PLK1, PRDX3, CSTF3, CAAP1, BTBD2, OSGEPL1, FASTK, APOOL, TRAPPC13, PIK3R1, TMEM43, PALB2, DENND4C, GRAMD1C, NDUFB2, LAPTM4B,
WDR6, AUH, ZNF587, PJA2, CENPS-CORT, SCD, DHCR7, ATP6V1A, SUB1, COX11, HLTF, MRPS30, GSTK1, HMG20A, CAMK2G, PCF11, CYP2A13, GALNT12, FASTKD3, EPHA1, TCTA, TRIM52, THAP11, SLC38A6, AKAP11,
DNAJC24, BTN3A1, ATP5F1D, DLGAP5, ZFYVE16, PARP4, TMEM254, ARHGEF11, AASS, RWDD2B, URI1, CHEK2, CYCS, SMARCE1, FRAT2, ENOSF1, CCDC51, ACYP1, RAN, ITGB3BP, NAT10, PRUNE1, MDN1, P2RY2, CEBPA,
REPIN1, CYFIP2, PHF2, MFN1, SUOX, TFAP4, SPPL2A, YME1L1, RPL39L, ZNF318, MTREX, NUP205, PIGF, GAA, SIRT5, PCYOX1L, HOXB9, SLC5A6, BLCAP, DSG2, UBR7, KIF11, ERMP1, GYS1, SKIC8,
BACE2, FAM114A2, MMS19, ZBTB38, ISCA1, NUBPL, ABHD10, KRTAP5-2, WDR7, ASB13, ACY1, PEX12, ACTR3B, SLIRP, FTO, KRR1, DNM1, KYAT1, RALGAPA1, TBC1D2B, WASHC4, MRPL34, NUDT6, MUC4, CETN3,
SACS, XPO1, PRRC2B, PCNP, FBXL5, ACP6, FHL5, SC5D, FAM234B, POGZ, TXNDC9, THNSL1, PARG, B4GALT5, FHIT, PNPO, SEPTIN10, MKRN2, NPM3, SDHAF3, SEC31B, DPY19L4, NDUFB3, DVL3, DLST,
ATP5PF, AP1AR, UFL1, CTSO, ATP5F1C, SORBS3, ICE2, F8, KAT7, HELZ, HAVCR1, IMPDH2, GOLGA8A, DDX17, TIPRL, NFIL3, MRPL12, OSMR, TKT, LRRC20, SLC41A3, RNFT2, ZNHIT3, EPS15, PRPF4,
ERLIN1, CCDC25, DMAC2L, GGA3, PANK3, PTCH2, ZNF106, BCKDHB, UBR5, SUPT16H, PLSCR4, FKBP3, GEMIN2, RYK, RPRD2, MORC3, ASDURF, ZNF514, GDE1, EXD2, TIMM13, ADO, ATP2B1, WDR37, PFKM,
CYREN, TASOR2, CPVL, NUDT13, LYRM9, MTR, FOXC1, SSH3, UFM1, DNAAF5, ZNF518A, PUM2, F2R, THAP12, ATP5IF1, CIC, GOLM1, POLG2, MOCS2, EML4, HMGB3, APPBP2, DPM3, UBE2D1, TMBIM4,
RMI1, COA7, FOXM1, MRTFB, PAIP1
